Organism: Homo sapiens
Source: Harmonizome dataset Carcinogenome Chemical Perturbation Carcinogenicity Signatures
Set type: small molecule perturbation
Association: gene-small molecule perturbation associations by differential expression of gene following small molecule perturbation
Measurement: gene expression by L1000 assay

Increased expression (47):
- EDEM1 (ER degradation enhancing alpha-mannosidase like protein 1)
- SNAP25 (synaptosome associated protein 25)
- AGR2 (anterior gradient 2, protein disulphide isomerase family member)
- MAPKAPK5 (MAPK activated protein kinase 5)
- KDM5D (lysine demethylase 5D)
- CCL2 (C-C motif chemokine ligand 2)
- EIF1AY (eukaryotic translation initiation factor 1A Y-linked)
- DDX3Y (DEAD-box helicase 3 Y-linked)
- PRKCH (protein kinase C eta)
- SGCB (sarcoglycan beta)
- TRIM13 (tripartite motif containing 13)
- NSG2 (neuronal vesicle trafficking associated 2)
- SLC25A13 (solute carrier family 25 member 13)
- USP9Y (ubiquitin specific peptidase 9 Y-linked)
- SLC12A5 (solute carrier family 12 member 5)
- STMN2 (stathmin 2)
- BEX2 (brain expressed X-linked 2)
- HSD17B11 (hydroxysteroid 17-beta dehydrogenase 11)
- FAM222B (family with sequence similarity 222 member B)
- HOOK1 (hook microtubule tethering protein 1)
- SYN1 (synapsin I)
- SDF2 (stromal cell derived factor 2)
- UGGT1 (UDP-glucose glycoprotein glucosyltransferase 1)
- PRPSAP2 (phosphoribosyl pyrophosphate synthetase associated protein 2)
- NPY (neuropeptide Y)
- TLCD3A (TLC domain containing 3A)
- VSNL1 (visinin like 1)
- LGR5 (leucine rich repeat containing G protein-coupled receptor 5)
- PLCB4 (phospholipase C beta 4)
- ITPA (inosine triphosphatase)
- ANKLE2 (ankyrin repeat and LEM domain containing 2)
- DPM3 (dolichyl-phosphate mannosyltransferase subunit 3, regulatory)
- GABRA1 (gamma-aminobutyric acid type A receptor subunit alpha1)
- ZBTB38 (zinc finger and BTB domain containing 38)
- MED27 (mediator complex subunit 27)
- ATP6V1G2 (ATPase H+ transporting V1 subunit G2)
- ZFY (zinc finger protein Y-linked)
- PMF1-BGLAP (PMF1-BGLAP readthrough)
- UTY (ubiquitously transcribed tetratricopeptide repeat containing, Y-linked)
- NELL1 (neural EGFL like 1)
- FRG1 (FSHD region gene 1)
- KHDC4 (KH domain containing 4, pre-mRNA splicing factor)
- AUP1 (AUP1 lipid droplet regulating VLDL assembly factor)
- CRYM (crystallin mu)
- EMC8 (ER membrane protein complex subunit 8)
- TARBP2 (TARBP2 subunit of RISC loading complex)
- SNRPF (small nuclear ribonucleoprotein polypeptide F)

Decreased expression (49):
- KRT14 (keratin 14)
- LDHD (lactate dehydrogenase D)
- VAT1 (vesicle amine transport 1)
- CTNND1 (catenin delta 1)
- SGK1 (serum/glucocorticoid regulated kinase 1)
- COTL1 (coactosin like F-actin binding protein 1)
- HSPA8 (heat shock protein family A (Hsp70) member 8)
- G3BP1 (G3BP stress granule assembly factor 1)
- SMC1A (structural maintenance of chromosomes 1A)
- NUSAP1 (nucleolar and spindle associated protein 1)
- KDM5C (lysine demethylase 5C)
- ACAA1 (acetyl-CoA acyltransferase 1)
- COG5 (component of oligomeric golgi complex 5)
- RRM2 (ribonucleotide reductase regulatory subunit M2)
- PSIP1 (PC4 and SRSF1 interacting protein 1)
- S100A7 (S100 calcium binding protein A7)
- CBLL1 (Cbl proto-oncogene like 1)
- TMEM164 (transmembrane protein 164)
- UBA1 (ubiquitin like modifier activating enzyme 1)
- TSTD1 (thiosulfate sulfurtransferase like domain containing 1)
- ZWINT (ZW10 interacting kinetochore protein)
- DUS4L (dihydrouridine synthase 4 like)
- RBM28 (RNA binding motif protein 28)
- LYPD3 (LY6/PLAUR domain containing 3)
- STK17B (serine/threonine kinase 17b)
- SDCBP (syndecan binding protein)
- PRRX1 (paired related homeobox 1)
- LOC124905557 (eukaryotic translation initiation factor 1A, X-chromosomal)
- BMAL2 (basic helix-loop-helix ARNT like 2)
- GAS2 (growth arrest specific 2)
- GCC1 (GRIP and coiled-coil domain containing 1)
- FKBP1C (FKBP prolyl isomerase family member 1C)
- PSMC2 (proteasome 26S subunit, ATPase 2)
- IDH3A (isocitrate dehydrogenase (NAD(+)) 3 catalytic subunit alpha)
- SUPV3L1 (Suv3 like RNA helicase)
- EPS15 (epidermal growth factor receptor pathway substrate 15)
- BSG (basigin (Ok blood group))
- KDM6A (lysine demethylase 6A)
- RRAGD (Ras related GTP binding D)
- CALML5 (calmodulin like 5)
- MDH2 (malate dehydrogenase 2)
- RAD51C (RAD51 paralog C)
- DNAJC2 (DnaJ heat shock protein family (Hsp40) member C2)
- SYNPO2L (synaptopodin 2 like)
- ACADM (acyl-CoA dehydrogenase medium chain)
- COL6A1 (collagen type VI alpha 1 chain)
- LAMC3 (laminin subunit gamma 3)
- ATP5PB (ATP synthase peripheral stalk-membrane subunit b)
- DECR1 (2,4-dienoyl-CoA reductase 1)

Gene list: CRCGN015_MCF10A.TP53.M_24H:D09
2,4-dinitrotoluene 11.11 um perturbation at 24 h in MCF10A.TP53.M (Carcinogenome)
